Gene list: BB-37-LS05_10uM
Species: Homo sapiens
Database: Harmonizome dataset NIBR DRUG-seq U2OS MoA Box Gene Expression Profiles
Description: Dose=10uM, Gaboxadol, GABA(A) Receptor Partial Agonists;Selective GABAA-delta agonist targeting GABRA1, GABRA2, GABRA3, GABRA4, GABRA5, GABRA6 (Novartis, 3448)
Link: https://pubchem.ncbi.nlm.nih.gov/compound/3448
Set type: drug perturbation
Association: gene-drug perturbation associations by differential expression of gene following drug perturbation
Measurement: gene expression by RNA-seq

Increased expression (11):
- TGM2 (transglutaminase 2)
- MT2A (metallothionein 2A)
- RNF145 (ring finger protein 145)
- KISS1 (KiSS-1 metastasis suppressor)
- HMGA1 (high mobility group AT-hook 1)
- TIMP1 (TIMP metallopeptidase inhibitor 1)
- MYL2 (myosin light chain 2)
- ATP6V0B (ATPase H+ transporting V0 subunit b)
- KIFC3 (kinesin family member C3)
- ITGB5 (integrin subunit beta 5)
- DDTL (D-dopachrome tautomerase like)

Decreased expression (19):
- ACTG1 (actin gamma 1)
- SCD (stearoyl-CoA desaturase)
- FDFT1 (farnesyl-diphosphate farnesyltransferase 1)
- ERG28 (ergosterol biosynthesis 28 homolog)
- FADS2 (fatty acid desaturase 2)
- S100A10 (S100 calcium binding protein A10)
- MSMO1 (methylsterol monooxygenase 1)
- AP1M2 (adaptor related protein complex 1 subunit mu 2)
- MVK (mevalonate kinase)
- TPM1 (tropomyosin 1)
- PDLIM1 (PDZ and LIM domain 1)
- RHOB (ras homolog family member B)
- CLPTM1L (CLPTM1 like)
- CYB5A (cytochrome b5 type A)
- DHCR7 (7-dehydrocholesterol reductase)
- PALM (paralemmin)
- KRT80 (keratin 80)
- LMBR1 (limb development membrane protein 1)
- GADD45B (growth arrest and DNA damage inducible beta)
